Organism: Homo sapiens
Source: Enrichr library SysMyo Muscle Gene Sets
Set type: genes differentially expressed in disease samples or models against controls
Resource: http://sys-myo.rhcloud.com/

Up-regulated or higher (130):
ABCA5 ABCB10 ABCF1 ACTR6 AGMAT AGPAT5 AMMECR1L AMPD1 ANO5 AP000223.42 AQP4 ASB5 ASNSD1 ATP1B4 ATP2A1 BIN1 C12orf75 CA3 CAB39 CACNA1S CACNG1 CASQ1 CCDC127 CDK7 CEP63
CLIP1 CUL5 CUTC DDX23 DERA DMXL1 DUSP13B ECPAS EIF3J FAM174A FBP2 FEZ2 FHL3 GGCT HDAC4 HJV HOXA9 HOXD8 IBTK IGDCC4 IL17D IMPA2 INSIG2 KLHL40 KLHL41
LGR5 LMCD1 LONRF1 LSM14A LSMEM1 MAN2A1 MAP2K1 MCU ME1 MIOS MIR29B2CHG MRLN MTERF4 MYBPC1 MYBPC2 MYF6 MYH1 MYH2 MYL1 MYOT MYOZ1 NAA35 NAA50 NEB NHP2
NPEPPS NSF NUP153 P2RY2 PDLIM3 PEX12 PFKFB1 PLAAT1 PLCD4 PPDPFL PRKCQ PSME4 PYGM RABEP1 RABGGTB RAN RCSD1 RNF128 RP11-184I16.4 RP11-451G4.2 RP11-766F14.2 RTN2 RTN4IP1 RWDD2B RYR1
SACS SIX1 SLC24A3 SLCO5A1 SLN SMPDL3A SMTNL1 SMTNL2 SP2 STAC3 SUMO1 SYNC SYNCRIP SYPL2 TBX15 THAP1 TMEM38A TNNC2 TNNI1 TNNI2 TP53BP2 TRDN TRIAP1 TSPAN8 TXNRD1
UPF2 UTP11 UTP4 XPA XPO4

Set: MGS547 Human mixed sex deltoid muscle v heart ventricle GSE7307
Study: GSE7307
